Organism: Homo sapiens
Source: Harmonizome dataset Tahoe Therapeutics Tahoe 100M Perturbation Atlas
Set type: drug perturbation
Association: gene-drug perturbation associations by differential expression of gene following drug perturbation
Measurement: gene expression by RNA-seq

Increased expression (100):
- SMAD3 (SMAD family member 3)
- ARHGAP26 (Rho GTPase activating protein 26)
- SPTBN1 (spectrin beta, non-erythrocytic 1)
- NRIP1 (nuclear receptor interacting protein 1)
- DGKD (diacylglycerol kinase delta)
- UBR5 (ubiquitin protein ligase E3 component n-recognin 5)
- PTPRJ (protein tyrosine phosphatase receptor type J)
- FNDC3B (fibronectin type III domain containing 3B)
- NAMPT (nicotinamide phosphoribosyltransferase)
- HIF1A (hypoxia inducible factor 1 subunit alpha)
- TRIO (trio Rho guanine nucleotide exchange factor)
- HELZ (helicase with zinc finger)
- IMMP2L (inner mitochondrial membrane peptidase subunit 2)
- FGD6 (FYVE, RhoGEF and PH domain containing 6)
- RPL4 (ribosomal protein L4)
- ECT2 (epithelial cell transforming 2)
- NPM1 (nucleophosmin 1)
- AGFG1 (ArfGAP with FG repeats 1)
- KYNU (kynureninase)
- STAT1 (signal transducer and activator of transcription 1)
- NAV2 (neuron navigator 2)
- SPAG9 (sperm associated antigen 9)
- RASA2 (RAS p21 protein activator 2)
- CYP24A1 (cytochrome P450 family 24 subfamily A member 1)
- SERPINE1 (serpin family E member 1)
- ARL5B (ARF like GTPase 5B)
- DSCAM (DS cell adhesion molecule)
- TXNRD1 (thioredoxin reductase 1)
- SBF2 (SET binding factor 2)
- RB1CC1 (RB1 inducible coiled-coil 1)
- CA8 (carbonic anhydrase 8 (inactive))
- ITGB1 (integrin subunit beta 1)
- RNF145 (ring finger protein 145)
- VEZT (vezatin, adherens junctions transmembrane protein)
- ADAM17 (ADAM metallopeptidase domain 17)
- USP3 (ubiquitin specific peptidase 3)
- TNIP1 (TNFAIP3 interacting protein 1)
- CRIM1 (cysteine rich transmembrane BMP regulator 1)
- KLF7 (KLF transcription factor 7)
- BIRC2 (baculoviral IAP repeat containing 2)
- ABTB2 (ankyrin repeat and BTB domain containing 2)
- B4GALT5 (beta-1,4-galactosyltransferase 5)
- HNRNPA2B1 (heterogeneous nuclear ribonucleoprotein A2/B1)
- TFG (trafficking from ER to golgi regulator)
- OGA (O-GlcNAcase)
- HSP90AB1 (heat shock protein 90 alpha family class B member 1)
- TOP2A (DNA topoisomerase II alpha)
- JAK1 (Janus kinase 1)
- EREG (epiregulin)
- BIRC6 (baculoviral IAP repeat containing 6)
- NUP58 (nucleoporin 58)
- PGK1 (phosphoglycerate kinase 1)
- HSPA8 (heat shock protein family A (Hsp70) member 8)
- DMXL2 (Dmx like 2)
- NCKAP1 (NCK associated protein 1)
- HERC1 (HECT and RLD domain containing E3 ubiquitin protein ligase family member 1)
- DDX60L (DExD/H-box 60 like)
- ZNF292 (zinc finger protein 292)
- SP3 (Sp3 transcription factor)
- MYH9 (myosin heavy chain 9)
- GLS2 (glutaminase 2)
- OLA1 (Obg like ATPase 1)
- PRELID2 (PRELI domain containing 2)
- GPRIN3 (GPRIN family member 3)
- USP9X (ubiquitin specific peptidase 9 X-linked)
- TENT4A (terminal nucleotidyltransferase 4A)
- PUM2 (pumilio RNA binding family member 2)
- BMAL2 (basic helix-loop-helix ARNT like 2)
- FAR1 (fatty acyl-CoA reductase 1)
- ARHGAP5 (Rho GTPase activating protein 5)
- GPC6 (glypican 6)
- ANLN (anillin, actin binding protein)
- RBPJ (recombination signal binding protein for immunoglobulin kappa J region)
- BTAF1 (B-TFIID TATA-box binding protein associated factor 1)
- EIF4G2 (eukaryotic translation initiation factor 4 gamma 2)
- RTN4 (reticulon 4)
- ZFAND6 (zinc finger AN1-type containing 6)
- ATP13A3 (ATPase 13A3)
- ROBO1 (roundabout guidance receptor 1)
- CKAP5 (cytoskeleton associated protein 5)
- PRKDC (protein kinase, DNA-activated, catalytic subunit)
- ADAM9 (ADAM metallopeptidase domain 9)
- RUNX1 (RUNX family transcription factor 1)
- VPS13A (vacuolar protein sorting 13 homolog A)
- UBA6 (ubiquitin like modifier activating enzyme 6)
- RARB (retinoic acid receptor beta)
- ZMYM2 (zinc finger MYM-type containing 2)
- PDE8A (phosphodiesterase 8A)
- TDRD7 (tudor domain containing 7)
- CEP95 (centrosomal protein 95)
- DHX15 (DEAH-box helicase 15)
- AFDN (afadin, adherens junction formation factor)
- LUC7L3 (LUC7 like 3 pre-mRNA splicing factor)
- CDC27 (cell division cycle 27)
- YWHAG (tyrosine 3-monooxygenase/tryptophan 5-monooxygenase activation protein gamma)
- EML4 (EMAP like 4)
- AKT3 (AKT serine/threonine kinase 3)
- TOP2B (DNA topoisomerase II beta)
- DDX3X (DEAD-box helicase 3 X-linked)
- ANKRD33B (ankyrin repeat domain 33B)

Decreased expression (100):
IGFBP3, TMSB10, VIM, NDRG1, AKAP12, GAPDH, PDE4D, FTH1, RPS6, ACTG1, IGFBP4, RPS19, CA12, EFNA5, PITPNC1, CD55, S100A6, POTEF, EGFR, BASP1, RPLP1, EIF1, MT2A, FTL, PKM,
HSP90B1, PAPPA, THSD4, GRB10, PFN1, RPS16, DOCK5, TPM4, KRT81, ZFP36L1, P4HB, RPL23, RNF213, EGR1, CCDC88A, MYO1E, ZSWIM6, ANXA2, ANXA4, RPL35A, TPT1, MYADM, S100A10, ALCAM, HMGA1,
PRKCA, BTG1, IGFBP1, ZBTB20, PTMA, EHBP1, RPS13, PHLDB2, MCL1, MT1X, RPS8, HMGA2, ARIH1, LMNA, LIMCH1, MAML3, GPRC5A, FLNB, IFI6, RPS11, LDHA, UACA, RPL31, SERPINB1, RPL12,
RPL28, RBCK1, SHANK2, HLA-B, IGF1R, ADM, FBXO11, RPS14, RPL26, B2M, RPL8, ZMYND8, HSPA5, ST6GAL2, RPL37A, RPLP2, MARCKS, RPL19, TNS3, PYGL, LAMA5, RPS3, CNRIP1, SLC38A1, ZFHX3

Set: Imiquimod (maleate)_A549
Imiquimod (maleate) perturbation in A549 cell line (Tahoe Therapeutics)
